Organism: Homo sapiens
Source: Enrichr library RummaGEO DrugPerturbations 2025
Set type: genes differentially expressed after treatment with a drug or compound
Resource: https://rummageo.com/

Up-regulated or higher (948):
AACS, AAMDC, ABCA7, ABCB1, ABCB8, ABCC10, ABCF3, ABHD11, ABHD17A, ABTB1, ACAA1, ACD, ACO1, ACTL6A, ACTR5, ADAD2, ADAM15, ADAMTS1, ADARB1, ADGRB1, ADGRE5, ADI1, ADISSP, AFAP1L2, AGAP5,
AGAP6, AGFG2, AGTRAP, AK1, AKAP1, AKT1S1, AKTIP, ALAS1, ALG1, ALKBH6, ALPG, AMH, ANAPC15, ANAPC2, ANKRD27, ANKRD39, ANTKMT, AOC2, APBB1, APEH, ARFGAP1, ARFGAP2, ARFIP2, ARHGEF16, ARMC6,
ARMC8, ARRDC1, ARRDC4, ASIC3, ASL, ATAD3B, ATAT1, ATG16L1, ATG2A, ATP6V0A1, ATP6V0D1, ATP6V0E1, ATP6V1C1, ATP6V1H, ATRIP, ATXN1L, AUP1, B3GNT3, B4GALT7, BAG3, BAIAP2, BAK1, BBS12, BCAN, BECN1,
BEX2, BLOC1S3, BMS1, BOP1, BORCS8, BRCA2, BRD2, BRD3OS, BRD8, BRINP3, BRMS1L, BTN2A2, BTN3A1, C18orf54, C1orf174, C20orf96, C21orf58, C22orf15, C5orf63, CABYR, CACTIN, CALR, CARD19, CARNS1, CASP3,
CASP8, CATSPER1, CATSPERQ, CBR1, CBX8, CC2D1A, CCDC142, CCDC198, CCDC22, CCDC24, CCDC69, CCDC86, CCDC89, CCDC97, CCNI, CCNL2, CCNQ, CD2BP2, CD300LG, CD320, CD46, CD9, CDC37, CDC6, CDH10,
CDH12, CDIPT, CDK11A, CDK11B, CDK20, CDK2AP2, CDK5RAP1, CDKN2B, CDKN2D, CELF5, CELSR3, CENPC, CENPS-CORT, CENPT, CENPW, CEP104, CEP15, CEP95, CETN2, CFAP119, CFAP65, CHAD, CHCHD7, CHI3L2, CHMP1A,
CHMP1B, CHMP6, CHORDC1, CHPF, CHST12, CIAO2B, CIB1, CIMAP1B, CKS2, CLASRP, CLCN2, CLCN6, CLCN7, CLK4, CLPTM1, CLPTM1L, CLSTN1, CLTB, CMTR1, CNDP2, CNPPD1, COA4, COA7, COG1, COL1A1,
COLEC11, COMMD9, COPRS, COQ4, CORO1B, CORO6, COX6C, CPE, CPPED1, CRTAM, CSTB, CSTF2, CTBP1, CTDP1, CTNNBIP1, CTSA, CTSD, CTSL, CTSV, CTSZ, CXXC1, CYB561A3, CYB561D2, CYB5A, CYLD,
CYTH2, D2HGDH, DBF4B, DBNL, DCAF13, DCAF15, DCPS, DDX39B, DDX42, DDX5, DDX51, DEDD2, DEF8, DELE1, DEPDC7, DEPP1, DEXI, DGCR8, DGKQ, DGKZ, DHCR7, DHRS11, DHX34, DHX38, DMPK,
DNAH17, DNAJA1, DNAJB1, DNAJB2, DNAJC11, DNAJC15, DNM2, DNPEP, DOK3, DOLK, DPH7, DUS3L, DUSP22, DUSP3, DYNC1LI2, DYNLL2, DYNLT2, DYRK1A, E2F1, E2F4, EDC4, EEF1AKMT4, EEF1E1, EEF2KMT, EFHC1,
EFR3A, EGFL7, EGLN2, EHD1, EHD4, EIF1AD, EIF4A3, EIF4G1, ELL, ELOB, ELP2, EME1, ENGASE, ENKD1, ENPP5, ENTPD6, ENY2, EPCAM, EPM2AIP1, ERCC2, ERICH5, EXOSC2, EXOSC5, FA2H, FAHD1,
FAM111A, FAM111B, FAM117A, FAM174C, FAM193B, FAM222A, FAM229A, FAM32A, FAXDC2, FBXL6, FBXO27, FBXO9, FBXW5, FBXW9, FCHSD1, FGFRL1, FILIP1, FIS1, FITM2, FLG, FRAT1, FRAT2, FSCN1, FTSJ1, FTSJ3,
FYRD1, FZR1, GADD45B, GALM, GALT, GANC, GATD1, GBA1, GBA2, GCA, GCDH, GDF15, GEMIN5, GEN1, GET4, GFUS, GGA3, GGH, GHDC, GIGYF1, GINS4, GIPC1, GJB7, GK, GLI4,
GLYCTK, GMIP, GMPPA, GMPPB, GNA11, GOLGA8G, GOLGA8N, GOLGB1, GOSR2, GPATCH1, GPATCH4, GPR108, GPR137, GPR174, GPR20, GPR52, GRINA, GRIPAP1, GRN, GTF3C5, GTPBP2, GVQW3, H1-2, H2AC19, H2AC25,
H2AX, H2BC11, H4C15, HAP1, HARS1, HAUS7, HCCS, HDAC11, HDAC5, HECTD3, HEMK2, HERPUD1, HEXD, HEXIM1, HGH1, HIF1AN, HJURP, HLA-C, HLA-E, HMGCR, HMGCS1, HNRNPH2, HOOK2, HSD17B7, HSD3B7,
HSPA14, HSPA1A, HSPA1B, HSPA1L, HSPA2, HSPA4, HSPA5, HSPA8, HSPH1, HYPK, ICMT, ID4, IDH1, IDH3B, IER5, IER5L, IFIH1, IGFLR1, IKBKG, ILK, IMPDH1, INPP5E, INSIG1, INTS11, IRF7,
ITFG2, JAK3, JMJD4, JPH3, JUN, JUND, JUP, KAT2A, KATNB1, KCNN4, KCNT1, KDF1, KHK, KIF18B, KIF20A, KIF22, KIFC2, KIFC3, KLF6, KLHL18, KLHL21, KLHL24, KLHL25, KLHL36, KMT2B,
KRT19, KRTAP19-5, LAMP1, LDLR, LIME1, LLGL2, LMAN2, LMAN2L, LMBR1, LMNA, LMNB2, LRCH4, LRRC3, LRRK1, LRRN2, LTO1, LUC7L3, LYN, LYNX1-SLURP2, LZTFL1, MAB21L1, MAD2L1BP, MAGED4, MAP1LC3A, MAP2K2,
MAP2K3, MAP2K6, MAP3K3, MAP6, MAPK8IP1, MAPRE2, MARCHF2, MAST3, MAT2A, MBD1, MCM3AP, MCM6, MCM7, MCOLN1, MED28, METTL13, MFN2, MFSD12, MGAM2, MIB2, MIGA2, MOB3C, MOGAT1, MOGS, MON1B,
MORF4L2, MORN3, MPV17L2, MRM1, MROH1, MRPL15, MRPL17, MRPL41, MRPS22, MRS2, MRTO4, MSL3, MSMO1, MSTO1, MTCH1, MTERF4, MTHFR, MTMR1, MTMR14, MTRF1L, MUL1, MVD, MVK, MXD1, MXD4,
MYDGF, MYEOV, MYH14, NAA10, NADK, NADSYN1, NAGK, NAGPA, NANS, NAT10, NATD1, NCOA5, NDUFV3, NELFCD, NFRKB, NHERF1, NHP2, NLE1, NLRP11, NMT2, NOAZFP, NOC2L, NOL6, NOL8, NOP16,
NOP56, NOSIP, NPC1, NPEPL1, NPHP4, NPRL2, NR2E1, NRIP3, NRP1, NRXN1, NSDHL, NSMCE3, NTMT1, NUBP2, NUDT22, NXF1, OAS3, OAZ1, OGDHL, OIP5, OPTN, OR56A4, ORC6, OSER1, OTUB1,
PAF1, PANK4, PARK7, PARP6, PBXIP1, PCDH9, PCDHA2, PCDHA3, PCDHB3, PCNT, PCSK1N, PCSK7, PCYT1A, PCYT2, PDCD6, PDCD7, PDE4DIP, PDK2, PEA15, PEPD, PGP, PGR, PHB1, PHF20L1, PHF8,
PHKG2, PI4K2A, PIF1, PIGA, PIGG, PIGQ, PIGW, PIK3C3, PILRB, PINK1, PJA1, PLEKHM1, PLK1, PLPP5, PLPPR2, PMP22, PNMA8B, PNPLA2, POC1A, POLA2, POLG2, POLGARF, POLR1D, POLR2H, POMT1,
PPL, PPP1R16A, PPP2R2C, PREB, PRMT2IP, PROB1, PRPF19, PRPS2, PRR19, PRR22, PRR36, PSMC4, PSMD2, PSMD8, PSMF1, PSMG4, PTDSS2, PTGES2, PTPRN, PTTG1IP, PUDP, PUF60, PXMP4, PYCR3, PYDC1,
QPCT, QTRT1, RAB17, RAB1B, RAB8A, RAD9A, RAI2, RANBP3, RAP1GAP2, RAPGEFL1, RASSF1, RASSF7, RBFA, RBM14-RBM4, RBM4, RBM41, RBM42, RBM45, RBP7, RECQL4, RELL2, REPS2, RER1, RETREG2, RETSAT,
REX1BD, RFESD, RHBDD2, RHOB, RHPN1, RIPK2, RIPK4, RIPPLY3, RMND5B, RNASEH1, RNASEH2A, RNASEH2C, RNF122, RNF123, RNF13, RNF44, RPGR, RPP40, RPUSD1, RRP12, RRP1B, RRP9, RRS1, RSRP1, RTKN,
RTL8C, S100A13, SAC3D1, SACK1D, SAMD9, SAP130, SAR1B, SCAF1, SCAF4, SCAP, SCYL1, SDF4, SEC11C, SEC13, SEC31B, SEC61A1, SEPHS2, SERPINB5, SERPINB9, SERPINI1, SETD1A, SETD4, SEZ6L2, SGTA, SH3D19,
SHCBP1, SHKBP1, SIGLEC1, SIN3B, SIRT6, SIRT7, SKA1, SKIC2, SLC10A1, SLC16A2, SLC20A1, SLC22A11, SLC25A14, SLC25A20, SLC25A27, SLC25A28, SLC25A4, SLC26A6, SLC29A1, SLC29A3, SLC35B1, SLC35E2B, SLC35F6, SLC36A1, SLC38A7,
SLC39A6, SLC39A7, SLC46A1, SLC49A4, SLC4A3, SLC5A6, SLC9A7, SLF2, SLIT2, SLX9, SMARCA1, SMG9, SMPD1, SNAPC4, SNF8, SNPH, SNX15, SNX8, SOAT2, SPATA31H1, SPIN3, SPNS1, SPSB3, SQSTM1, SRBD1,
SRPK3, SRPRA, SRPRB, SRSF1, SRSF6, SRSF7, SS18, STAP2, STAT1, STEEP1, STIP1, STK36, STN1, STOM, STOML1, STS, STX4, STX5, STXBP2, SUGP1, SUPT7L, SURF1, SURF6, SYNGR2, SYNM,
SYVN1, TAF1C, TAF5, TANK, TAOK2, TARS3, TBC1D14, TCIRG1, TELO2, TEPSIN, TEX14, TEX264, TFE3, THNSL2, THOP1, TIGIT, TIMM23, TIMM8B, TJAP1, TK1, TM2D2, TMBIM1, TMED1, TMED3, TMEFF2,
TMEM11, TMEM115, TMEM120A, TMEM138, TMEM175, TMEM177, TMEM18, TMEM198, TMEM201, TMEM216, TMEM222, TMEM234, TMEM25, TMEM86B, TMEM97, TMF1, TMUB2, TOMM40, TOP1MT, TPM2, TPRA1, TPRG1L, TPRN, TRABD2A, TRADD,
TRAM2, TRAPPC2L, TRAPPC4, TRAPPC8, TRIM11, TRIM3, TRIM39, TRIM56, TRIM62, TRMT2B, TRMU, TRNT1, TRO, TSC1, TSPAN15, TSPAN17, TSSK3, TTLL3, TUBB2A, TUBB3, TUBB4A, TUBB4B, TUBGCP2, TUSC2, TUT1,
TVP23A, TXNIP, TXNL4A, TYK2, UBAP2, UBC, UBE2Q1, UBIAD1, UBL4A, UBN1, UBR2, UBXN11, UBXN6, UCK1, ULK3, UMPS, UNC119, UNC50, UPF1, UQCC3, UQCRQ, USB1, USP20, USP27X, USP7,
VAMP1, VARS1, VASN, VAT1, VAV1, VPS11, VPS16, VPS18, VPS28, WASHC2A, WDR13, WDR45, WDR46, WDR55, WDR6, WFIKKN1, WFS1, WIPI1, WNK4, WRAP73, XAB2, XPA, YIF1B, YJU2B, YKT6,
YPEL3, ZBTB40, ZBTB48, ZBTB8B, ZBTB9, ZDHHC9, ZFAND2B, ZFTRAF1, ZGLP1, ZIK1, ZMYND10, ZMYND19, ZNF165, ZNF200, ZNF212, ZNF213, ZNF226, ZNF227, ZNF276, ZNF28, ZNF280A, ZNF283, ZNF320, ZNF331, ZNF334,
ZNF429, ZNF43, ZNF433, ZNF493, ZNF518A, ZNF525, ZNF563, ZNF595, ZNF671, ZNF696, ZNF700, ZNF701, ZNF726, ZNF730, ZNF761, ZNF778, ZNF813, ZNF83, ZNF85, ZNF888, ZNF91, ZNF93, ZSCAN16

Down-regulated or lower (250):
ABCA3, ABR, ACADVL, AFF2, AGPAT5, AK4, AKAP5, ALDH1A2, ALDH3A2, ALKBH5, AREL1, ARF6, ARHGAP8, ARHGEF2, ASAH1, ATL2, ATXN10, B4GALT5, BACE2, BAG5, BAMBI, BAZ1A, BCAR3, BCAT1, BCL7A,
BRI3BP, BTBD6, CALCB, CALD1, CAMK1D, CAPN2, CARNMT1, CBX5, CCAR2, CCDC25, CCNK, CCNY, CD99, CDCA2, CDH15, CERK, CFAP97, CFH, CHD3, CHST11, CHST3, CLIC4, CLU, CNOT7, COG5,
COL2A1, COLGALT2, CPNE7, CS, CSNK1E, CUX2, CXCL16, DARS2, DBN1, DDX17, DDX24, DENND2B, DENND5B, DERA, DLAT, DLC1, DLST, DPYSL2, DRAM2, DRG2, EEIG2, ELP3, EMILIN3, EML1, ENPEP,
ENTPD4, EPB41L3, ERI1, ERO1A, ETV1, EXTL3, FAABTP, FAM234B, FERMT2, FGF13, FGFR2, FLII, FOXM1, FSTL1, FXR2, FZD1, FZD9, GALP, GDF11, GEMIN4, GFRA1, GLI3, GNG12, GRB10, GRM8,
GSE1, GSTP1, HIBADH, HIF1A, HMGA2, HOXA10, HOXA3, HOXB6, HOXB9, HOXC11, ID2, ID3, IGSF1, INTS10, IPO8, JADE3, KBTBD11, KCNJ8, KCTD9, LAMB1, LBR, LEPROTL1, LLGL1, LPCAT1, LRRC8D,
MAF, MAP2K4, MAP3K20, MAPK1, MARCHF7, METAP1, METTL16, MFHAS1, MGST1, MINK1, MIPOL1, MIURF, MPRIP, MRPL42, MSRB3, MSX2, MTA1, MUSK, MYBBP1A, MYOM2, NCKAP1, NCOA3, NDNF, NDRG1, NEBL,
NECAB1, NEFM, NIN, NTN1, NUDT3, NXPH4, P3H3, P4HA1, PAFAH1B1, PAPOLA, PAX9, PBX2, PHACTR1, PHTF2, PLAGL1, PLAT, PLEKHA2, PNMA2, POLR1A, PPM1H, PPP2R2A, PRKAA2, PRKCH, PRRX1, PTCHD1,
PYGL, RAB15, RAB31, RBFOX2, RETREG1, RFLNB, RFTN1, RGS7, RIN3, RNF167, RORA, SALL2, SAMD1, SAMD11, SARAF, SCIN, SCMH1, SCO1, SEC23A, SENP3, SERTAD4, SGCD, SINHCAF, SIX1, SLC25A11,
SLC39A14, SLC6A15, SLC6A8, SLC7A2, SMAD6, SNX10, SOCS2, SORBS3, SPART, SPATS2, SSBP3, STC1, STK31, SULF2, SULT1A1, SUPT16H, TASOR, TBK1, TBL1XR1, TC2N, TENM3, TMCC3, TMED10, TMEM106C, TMEM132E,
TMEM263, TMSB4X, TMTC1, TMTC2, TNFRSF10A, TOX3, TRIB1, TSC22D3, TSPAN12, TSR1, TXNDC16, UBTF, UNC5D, VASH1, VEZT, XPO7, XPOT, YAP1, YWHAE, ZDHHC2, ZDHHC22, ZEB2, ZHX2, ZNF362, ZNF395

Gene list: GSE158834 0 V 6 PALMITIC ACID HUMAN
Study: GSE158834
